# Shh KO mouse GSE44754 sample 1439

Organism: Mus musculus
Source: Enrichr library Gene Perturbations from GEO
Set type: genes differentially expressed after knockdown, knockout, mutation or overexpression of the named gene
Resource: http://www.ncbi.nlm.nih.gov/geo/

Up-regulated or higher (339):
4930456L15Rik, Fcmr, S100g, Serpina1c, Itih3, Cp, Fam47e, Ezh1, Gad1, 4833417J20Rik, Cyp2a5, Ptgs2, Adamts5, Mocos, Trf, Trim66, Ccl9, Rbp4, Angptl8, Gm5067, Arhgap26, Hc, Il2rb, Cyp3a13, Nab2,
Hp, Clca2, Cdhr2, Aldob, D930028M14Rik, Pdzk1, Bhmt, Osgin1, Cyp2c23, Vwc2, Bhlhe23, Fgb, Tmem106a, Hsd17b2, 4930414N08Rik, Ctss, Ripor2, Calb1, Hoxb9, Hoxc6, Gsap, Sec16b, Tigd5, Gabrb1, Acot4,
F2, Sema3d, Gsn, Pik3cg, Trim67, F12, Apoc2, Plut, Pglyrp2, Lect2, Dscam, Wt1os, Cfap263, Ahctf1, Ttc9b, Leap2, Aqp5, Spred3, Plcxd3, Magea9, Apof, Abca8b, F10, Eef1a2, Mov10l1,
Nwd2, Ms4a6b, Skint10, Angptl3, Creb3l3, Gm5512, Axin2, Ralyl, 0610005C13Rik, Apom, 1700049E17Rik2, Slco1c1, Gnmt, Sult1b1, Jaml, Mup4, Clec7a, Scube2, Gabra1, Rab7b, Slc7a9, Clic5, Zfp345, Myo16, Apbb1ip,
Ctsk, Serpinb1a, Hmx1, Ptf1a, Fas, Hoxb8, Cimap3, Hoxb7, Sardh, Agxt, Pnmt, Cd300a, Hoxa11, Timd2, Brinp3, Gabrp, Rhbdf1, Fbxw15, Cpb2, Cpne6, Or6c216, Tac2, Serpina11, Hoxd3os1, Ccl2,
Tmprss6, Pla2g5, Apoh, Serpine3, Rhbg, Il27ra, Trex2, Guca2b, C3, C1ql3, Fmo1, Acss1, Marchf11, Cst9, Shbg, Ifi202b, Neurod4, F830004M19Rik, Sowahd, C230096K16Rik, Chst13, Dab1, Rab5c, Serpinc1, Gdf10,
Ido1, Uroc1, Prkab1, Pla2g12b, Sst, Ugt1a6b, 5330430C04Rik, Pdx1, Fcgr1, Nrn1, Col8a1, Mmd2, Gnao1, Galnt17, Kng1, Cltrn, Slc2a2, Oprk1, Nphs1, Adamdec1, Slc16a4, Gltpd2, Ror2, Proc, Rhox9,
Alb, Gria1, Nppb, Cfi, Ptprc, C1qtnf7, Serpina6, Otc, Fam107a, Guca1b, Mageb16, Lyz1, Rhbdd2, Tm4sf5, BC100530, Dct, Mcub, 5730507A11Rik, Rsph6a, Bhmt2, Evi2a, Serpina10, Rasal3, Lgi1, Myl2,
Ttr, Klhl32, Ugt2b35, B930063P07Rik, Apoa2, Apoc1, Tap1, Ahsg, AI467606, Reln, Fbln2, Ubl4b, Hoxc5, Il7, Adgre1, Sgk2, Or5h22, Fga, Runx2, 4732460I02Rik, Cyp2c29, F7, Clca1, Hepacam, Lgals2,
Cd52, Cyp2c40, Slc6a12, Map3k14, Mup1, Serpina1d, Gm10658, Dmgdh, Serpina1b, Serpinf2, Gckr, Akr1b7, Klb, Igsf1, Hoxd8, Tff3, Scrn1, Gc, Abcb11, Mgst2, Plg, Ambp, Shisa3, Lhx9, Tulp2,
Arhgap15, Cga, Agmat, Postn, Emx2, Synpr, Gm16551, Fgg, Hoxa7, Col6a3, C8a, Mrc1, Parp12, Gsta3, Fabp2, Ptn, Apob, C1qtnf2, Slc43a2, Pllp, Serpind1, Boc, Mpo, Hpx, 6030498E09Rik,
Tdh, Adap2, Kirrel2, A830018L16Rik, Mgam, Spp2, Cd38, Ctnna3, Chi3l1, Cdx2, Prodh2, A1cf, Prss34, Abca6, Lyz2, Dnajc6, Agt, Bco1, Amdhd1, Prph, Zar1, Cfb, Aadac, Gabrg3, Sp110,
Tyrobp, Ffar2, Apoa1, N28178, 1810062O18Rik, Aass, Loricrin, Lrp2, 9430027B09Rik, Cyp2d10, Lefty2, Fbn1, Calhm5, Prokr2, Gys2, Slc25a43, Rpl3l, Tm4sf4, Aif1, Tmie, Usp18, Myo1g, Fabp1, Foxa3, Afm, Slc44a3,
Pou4f1, Maf, Inhbb, Sptssb, Inhbe, Abhd3, C2, Pitx1, Nepn, Ceacam10, Soat2, Wt1, Ptcd3

Down-regulated or lower (259):
2310015A10Rik, 2700046A07Rik, 2900092D14Rik, 3110039M20Rik, 4930426D05Rik, 4930465K10Rik, 4930477O03Rik, 5031410I06Rik, 5730510P18Rik, 6330549D23Rik, 9230104K21Rik, A730035I17Rik, A930003A15Rik, Aatk, Adad2, Adamts20, Adgrb1, Aebp1, Akt1s1, Angptl1, Ankrd2, Ankrd22, Ano1, Apln, Apod,
Aqp3, Arg1, Asb17, Asb8, Asic1, Atp10d, Atp1a2, Atp6v1c2, B3galt5, BC048679, Bhlhe22, Btbd17, C2cd4a, C330024D21Rik, C5ar2, Cacna2d3, Cadm4, Calca, Cbln1, Ccl21a, Cd83, Cdc42bpg, Cdh16, Cdh22, Cdhr1,
Celf3, Ces1g, Cfap57, Cfap91, Chrdl1, Chrna9, Chrng, Cited4, Cldn10, Cldn11, Cldn19, Clhc1, Col19a1, Col22a1, Col2a1, Col9a1, Cpne7, Crhbp, Csf2rb, Csf2rb2, Csn3, Ctxn3, Cxcl13, D030025E07Rik, Dbx1,
Depdc5, Depp1, Dio2, Dleu7, Dll3, Dll4, Dlx1, Dlx2, Dlx3, Dmrt2, Eda2r, Edaradd, Efhd1, Elf5, Eml2, Enpp2, Esm1, Etv2, Eva1a, Eya1, Eya2, F730043M19Rik, Fam162b, Fgf15, Fgf8,
Foxb1, Foxc1, Foxd1, Foxd2os, Foxe1, Foxf1, Foxf2, Foxg1, Foxi2, Fus, Fut8, Galnt3, Gbp2b, Gbx2, Gdnf, Gdpd3, Gli1, Gm16499, Gm26688, Gm3134, Gpc2, Gypa, Hapln3, Hes5, Hhip,
Hsd11b2, Hspa12a, Igfbpl1, Igtp, Iigp1, Insig1, Irx1, Irx2, Jag1, Jhy, Kazald1, Kcne3, Kcnh5, Kcnj4, Kcnn4, Kel, Klf1, Krt5, Krtap17-1, Ldoc1, Tbx1, Lrrn1, Fez1, Mab21l1, Magel2,
Matn4, Mccc2, Meox1, Meox2, Metrn, Mfsd2b, Mga, Mhrt, Mir124-2hg, Mlc1, Mmp9, Moxd1, Mrln, Mybpc1, Myh3, Myog, Neb, Neto1, Neurog2, Nhlh2, Nkx2-1, Nkx6-1, Nnat, Npsr1, Nr0b1,
Nrcam, Ntng1, Osr1, Pantr1, Parp6, Pax1, Pax1dt, Pax3, Pax9, Pcp4, Pde11a, Phox2a, Pi4k2b, Plaur, Plekha7, Pltp, Pou3f2, Ppm1n, Ppp1r37, Ppp2r2c, Prdm8, Prmt1, Prpf19, Ptch1, Ptch2,
Ptgfr, Rab37, Rbpjl, Retnlb, Rgs5, Rhag, Rassf4, Ripply3, Rnf138rt1, Rspo2, Rtn4ip1, Saa1, Saa2, Saa3, Sbspon, Scd1, Sema3c, Sema4c, Sh3bp2, Sh3rf2, Shh, Six1, Six2, Skor1, Slc15a2,
Slc4a1, Sln, Snora69, Sobp, Sorcs2, Sostdc1, Sox2ot, Sparcl1, St18, St8sia6, Stac3, Syt12, T, Tatdn2, Tdrd12, Tfap2c, Tfap4, Thbs4, Tlr1, Tmem132e, Tmem158, Tnnc2, Tuba3a, U2af1, Umod,
Vgll2, Vit, Vxn, Wfikkn1, Wnt16, Wnt4, Wnt5a, Zfp84, Zic1

Study: GSE44754
